Silenced gene: SLC45A4
Species: Homo sapiens
Database: CM4AI KOLF21J CRISPRi Gene Perturbation Atlas, Harmonizome

Up-regulated genes (255):
LY6S, TMEM88, SPOCK3, LPA, PKP1, ALX1, RFK, RNF220, PRRT1B, C1QTNF9, SLC5A9, ZNF133, CXCL16, SLC39A10, CA7, LYPD5, RBM12, MUC19, SSMEM1, PAX3, GATA2, NUMA1, H2AC19, ANXA7, CPB2,
OVOL1, AMDHD1, RPEL1, SLFN11, PDE7B, FAM153A, DNAAF19, KIAA1755, SLC39A4, CPA5, RSKR, CCDC170, PLIN3, MYO16, GSTT2B, TPPP, GEMIN7, CCDC198, GLIPR1, RASSF9, CCNA2, HS3ST1, CYP19A1, KIAA0408, SELE,
AP3M1, MPL, SPTBN4, PEAK3, GSG1, CCN5, ARHGAP36, RBFA, HTR1B, FGF18, DNAH8, CATSPER3, CCDC9B, EDN2, NOD2, LIX1, CSMD3, LOC112694756, MCCD1, ITGB3, REN, KCNK3, THPO, SDF4, STMND1,
CLEC3A, NFAM1, FAM90A1, ZNF436, GH1, GPR12, ATL2, OR4D10, CHIT1, PLEKHO2, CYP4A22, CLUL1, RPA2, PRDM1, OR52E4, RLBP1, ZNF747, LAMB3, PHYHIPL, TMEM150B, PDPN, ANKRD13A, ZNF844, PCDHA6, KCTD21,
CLDN16, NLRP9, SLC26A4, BDKRB2, CLEC7A, PIGC, PTGES3, SYMPK, PASD1, PRR22, APOL1, CYB5R2, ASPA, ADH4, MMADHC, STARD7, NTRK1, SIDT1, TCP11X1, SPMIP3, INSYN1, CDC123, ARSI, NT5DC4, HCRT,
LRRTM1, MYPN, KCNV1, LTB4R2, MMRN2, TTC29, PITX2, TMEM225B, CXCR6, NSUN7, MUC6, CASS4, TMEM190, RPS19, MPLKIP, FPR1, TSPOAP1, GJB6, CSRNP2, GPRASP1, OR10H1, SPTBN1, AVPR1B, LGI1, ATXN7L1,
FAM180B, GPAT4, FAM228A, ANKRD61, TMPRSS13, CACNA1S, SNRK, SV2C, SH3TC2, PNMA6F, PADI4, SP4, SMO, ECT2, OR2T8, MAG, DEFB109B, GDF15, PAFAH1B2, LRPAP1, CSAG3, CORIN, SIGLEC15, LGALS14, XCR1,
SMIM31, PNPLA6, SAMD15, SLCO1B3, ENPP6, PRH2, HJURP, RLN1, STK33, SLC25A34, CAND1, S100A1, POGK, MYEOV, S1PR1, TFB2M, SPINT4, TMEM176A, P2RY6, TYMS, WFDC9, C22orf39, SLC7A4, B4GALNT1, GPR55,
ZNF267, PRSS57, THSD8, PDILT, COL17A1, GZMM, MTMR14, LTB4R, DUXB, SPDYE21, ST18, JSRP1, WNT8B, PTGS1, OCM, TCEAL8, GJD3, TAL2, ASIC3, PITHD1, SLC24A1, SETD7, C2CD5, LOXL4, DCST1,
DYNC2I1, SAXO2, RTL6, CIMAP1B, ATG9B, OR4D1, ALOX15, PROK2, ACVR2A, LY6G5B, CRTAM, ARMC12, ARL14, AKAP14, C5AR2, SYCE3, TBCCD1, KLK2, DAW1, KISS1, PTPRE, FAM107A, GPRC5A, SPMAP2L, OTOF,
FGF21, LIF, GNG8, SPDL1, SAXO3
